CPD002 PC3 24H-trichostatin a-10.0
Homo sapiens, Enrichr library LINCS L1000 Chem Pert

Set type: genes differentially expressed after treatment with a drug or compound
Resource: https://clue.io/

Up-regulated or higher (131):
CCND1, DSG2, COPS7B, GADD45A, ADIPOR1, LEPR, CHRDL1, DPM3, APMAP, CA5BP1, DCAF11, CLDN18, NOTCH1, CHERP, CHMP4A, LAP3, GGA2, ZNF79, AP1S2, MPIG6B, HLA-DRA, ITGB4, GHR, ATP5MJ, WASHC3,
ELK1, VAMP2, CDC14B, LAMA3, TAF7L, PPP6R1, LHFPL6, PIN1P1, CLCN7, CREG1, ZNF91, ZNF816, CCND2, CALCRL, COPZ2, CACNA1D, PROS1, CALU, DHX38, BCL6, CA12, DPM2, MARS1, COPS8, DSTNP2,
SLC5A6, ZWINT, MYDGF, MSX1, CCNA1, DNMT3L, SPP1, TCP11L1, DST, ECEL1, NAXD, PAGR1, APOE, ATXN2L, PRDM16, PGM1, POU3F2, CHRD, GTF2E2, TDRD3, DR1, ZNF586, ARHGAP28, PATJ, CEACAM1,
IL13RA1, YWHAE, VCAM1, PNP, APOOL, NEU2, SMC1A, CD58, BTD, TMEM230, CDK13, ZNHIT3, ZWILCH, TMEM97, EDA, CDK10, MTF2, ANGEL2, FAM53C, H2AZ2, ZNHIT6, ATP6AP2, GOLGA1, BMP15, EI24,
ADD3, C1QA, ERC2-IT1, ZNHIT2, ENPP1, CA4, DKK3, RMC1, APBB2, ZNF814, AKR1C2, CLPX, AOX1, AP1S1, PTPRF, CDKN2A, ARID1A, GSC2, ZNF813, FZD9, ZNF783, CRISP1, ADAM17, DHRS12, DCTD,
NCAPD2, SRCAP, RENBP, COL1A1, NFKB2, REX1BD

Down-regulated or lower (151):
AASDHPPT ACSBG1 ACTR5 ADGRE5 AGER AIMP2 AKAP9 AKT3 ALDH3B1 ALMS1 ALOX5AP ALX3 AMACR AMH AP1M2 AP2S1 APEH APPBP2 ARHGAP25 ARHGAP32 ARHGAP33 ARHGEF3 ARID4B ASB1 ASGR1
ASIC2 ASMT ATP2A3 AURKA B3GALT1 BBIP1 BCL2L10 BHLHE40 BICD2 BLCAP BLK BMP5 BMP7 BOP1 BRD4 BRF2 BTN3A1 C1orf56 C2CD2 CACNG2 CALML3 CALY CAPN3 CASP10 CBX3
CCL5 CD207 CD47 CD6 CD63 CD84 CDC14B CDKL5 CDV3 CENPE CENPM CHL1 CIRBP CISD1 COL10A1 COMMD4 CREB1 CRY2 CRYZ CTNND1 CUL9 CYP1A1 CYP2A7P1 DAXX DCK
DDX3X DEGS1 DENR DICER1 DLEC1 DMAC2L DUSP10 DUSP4 DVL2 EED EHMT1 EPRS1 FAM13A FDFT1 FERMT2 FKBP1A FOSL1 FOXD2 FZD1 GABRR2 GAPDH GAS2 GFI1B GLOD4 GPATCH3
GPR161 GRAMD1B GRIN1 GTPBP4 HBB HCN2 HLA-DMA HNRNPH2 HNRNPH3 IFNA14 ILK JPT2 KNL1 LINC00574 LINC01558 LINC01565 LSR LYRM1 MAPKAPK2 MOG MTCL1 MVB12B MYBL2 MYO1F NOSIP
NPRL2 NUP133 OXCT1 P2RY13 PCLAF PCM1 PCMT1 POLD4 RAC2 RECK RFX5 RUVBL1 S100A13 SGF29 SH3BP5 SLC25A46 SMAD3 STAT5B TCERG1 TMCO1 TOP2A TPI1 TRAPPC6A UTP25 VPS72
ZNF395
